Organism: Homo sapiens
Source: Harmonizome dataset Tahoe Therapeutics Tahoe 100M Perturbation Atlas
Set type: drug perturbation
Association: gene-drug perturbation associations by differential expression of gene following drug perturbation
Measurement: gene expression by RNA-seq

Increased expression (100):
FN1, GAPDH, SPARC, PSD3, NDRG1, GBE1, COL1A2, TIMP3, TGFBI, POTEF, SERPINE1, ENO1, COL6A1, VEGFA, FNDC3B, COL1A1, KCNMA1, SLC6A6, MYH9, TGM2, FRMD4A, COL6A2, NRP1, MSN, PLOD2,
TPM1, TMEM178B, COL5A1, NAV1, P4HB, PKM, B2M, RAD51B, MT2A, ANGPTL4, ASPH, ITGA5, FLNB, MEF2A, HSP90AA1, LOXL2, ZBTB20, CD109, VIM, FAM13A, PTPN14, LRRFIP1, H1-0, PFKFB4, ATXN1,
CLIC4, APCDD1L, PDIA3, SPTBN1, MYO1B, PLOD1, ZFP36L1, HSP90AB1, COL7A1, YEATS2, FHIT, SETBP1, ANXA2, ITPR1, PFKP, HIVEP3, CALD1, P4HA1, RUNX1, RBMS3, MTSS1, TGFB1, FTH1, GRB10, LDHA,
GNPDA1, C1D, CDCP1, TRIO, DSCAM, DLG1, MMP2, ZMYND8, HLA-B, PPFIBP1, WWTR1, YWHAQ, FOSL1, ESYT2, ACTN1, PTPRF, TMF1, HSP90B1, CCDC88A, NRIP1, ITGA11, AGRN, EGR1, SMAD3, ECE1

Decreased expression (100):
HSPA5, TFPI2, CXCL8, SOD2, KDM3A, NAMPT, TMSB10, HIF1A, GARS1, CEMIP, STC1, FBXO11, RAB7A, ZFAND3, HNRNPU, IER3, RAB2A, LCORL, RAD21, SLC25A36, PSMD14, IARS1, GFPT1, ARF1, COPB2,
CALM2, SCLT1, TRPC4AP, PTMA, HNRNPA2B1, EXT1, TEX10, KYNU, STK4, HNRNPH1, RAB1A, BIRC6, SENP5, MORF4L2, NCOA3, EIF3H, TXNRD1, IL1B, ARL6IP1, SPAG9, MAP3K2, PNRC1, NIPBL, SELENOK, TAF1D,
MKLN1, ITGB1, USP15, CLINT1, GLG1, SP100, EREG, STRN3, LTN1, RLF, UGGT2, RBM25, KRTAP11-1, RBM39, GOLT1B, OSER1, RHEB, GOLGA3, TPST1, NFE2L2, STAU1, TARS1, MAMLD1, PRRC1, RHOQ,
PARK7, MARCHF6, HBP1, DDX3X, TOP2B, FBXW11, ASH1L, NFKB1, GNL2, TTK, LRRFIP2, CD63, CLTC, TPT1, NUMB, RICTOR, FAM168B, WDR43, TFRC, ECT2, KLHL24, RPL4, UBE2G1, UBR1, DNAJC3

Gene set: Esmolol (hydrochloride)_RPMI-7951
Esmolol (hydrochloride) perturbation in RPMI-7951 cell line (Tahoe Therapeutics)
